Organism: Homo sapiens
Source: Enrichr library L1000 Kinase and GPCR Perturbations
Set type: genes differentially expressed after knockdown, knockout, mutation or overexpression of the named gene
Resource: https://clue.io/

Up-regulated or higher (300):
ACOT11, ACOXL, ACSL6, ACTL6B, ADAM3A, ADARB2, ADCK2, ADGB, ADGRF1, ADORA1, ADRB1, AGAP2, AGBL2, ALX3, ANKMY1, ANKS1B, APC2, APOBR, ARMCX4, ASCL2, ASIC3, ASMT, ASMTL-AS1, ATP2B3, ATP6V1B2,
ATP9B, ATXN7L1, BMP8A, BRDT, BRF2, BTN2A3P, C2CD2, CABP2, CACNA1G, CAPN11, CARD14, CASR, CBX2, CC2D1A, CCT8L2, CDH20, CDK5R1, CDKL5, CDX4, CFAP43, CFAP46, CHEK2, CMKLR2, CNGB1, COX10,
CRACDL, CSDC2, CYP2A7P1, CYP2U1, DAO, DCAF15, DDX28, DELEC1, DGCR5, DGKQ, DHX57, DKKL1, DLEC1, DLGAP1, DLGAP2, DLX4, DNAH6, DNM1L, DNTTIP2, DPP6, DPYSL4, DRD3, DUSP21, DUX4L8, ECEL1,
EFNA2, ELL, EMX1, ENTREP2, ERCC3, FAIM2, FAM90A1, FARS2, FBXL15, FBXL18, FGF17, FGF6, FLJ13224, FNDC8, FOXB1, FOXE3, FOXL1, FSCN2, GARNL3, GCK, GHR, GIPR, GPR135, GPR137, GPR162,
GPR37L1, GPR68, GRIK4, GRIN1, GRIN2B, GRK4, GRM5, GSG1, GUCA1B, H2BC11, H2BC15, HABP4, HCRTR1, HES2, HNF4A, HOXD9, HSD17B10, HTR1D, HTR5A, HYDIN, IBA57, IDUA, IFT54, IFT56, INTS1,
IQCH, IZUMO4, JAK3, KCNA10, KCNC4, KCNIP2, KCNQ4, KDM4D, KLHL22, KLHL26, KRT19P2, KRT9, LAMA1, LINC02249, LOC100130354, LOC284244, LOC440792, LOC646934, LOC729164, LOC79999, LRP2BP, LRRN2, LSM14A, MAP3K13, MAPK11,
MAPK1IP1L, MAPK4, MBL1P, MED25, MED27, MGAT5, MIP, MKRN3, MKRN7P, MKS1, MMP17, MOCS1, MOS, MROH9, MSH6, MTNR1A, MUSK, MYCNOS, MYH13, MYO7B, NAGLU, NCLN, NECTIN1, NEU2, NEUROG3,
NOS3, NPDC1, NPPC, NTN1, NUDT9, OCM2, OR10C1, OR10H2, OR11A1, OR2B6, OR2H1, OR2H2, OR3A2, OTOF, OXT, P2RX3, PAX2, PAX8, PCBD1, PCDHA2, PCDHGA11, PDX1, PDZD7, PGK2, PIK3C3,
PIN1P1, PLA2G15, PLEKHH3, PLSCR2, PMS2P4, POU3F3, POU3F4, POU6F2, PPIL6, PRDM16, PRDM9, PRKACA, PSMD2, PSPN, PTPN21, PVT1, RAB40AL, RAC2, RANBP3, RBPJL, RERGL, RFPL1S, RFX1, RFX3, RHO,
RIT2, RNF126, RNF25, RNF32, RPL19, RPL7A, RPLP1, RPS15, RPS28, RSPH14, S1PR2, SARDH, SCN2B, SCNN1D, SHCBP1L, SIGLEC8, SIRT4, SLC11A2, SLC18A3, SLC19A4P, SLC25A17, SLC25A3, SLC34A1, SLC4A5, SLC61A1,
SNTG2, SNW1, SOX21, SOX4, SPATA31C2, SPEF1, SPINT3, STAP2, SUPT7L, SYK, TAS2R4, TBL1Y, TBX1, TECTA, TEF, TERT, TEX28, THPO, TIMP1, TLL2, TLX1, TLX2, TMCO1, TNP1, TP73,
TREH, TRHR, TRPC7, TSGA10, TSKS, TSNAXIP1, TSPY1, TSSK1B, TTC12, TTC38, UCN, UCP3, VENTX, WNT3, WNT8B, YBX2, ZC2HC1C, ZIC4, ZNF324B, ZNF391, ZNF613, ZNF639, ZNF771, ZNHIT2, ZPR1P1

Down-regulated or lower (300):
ABCG5, ABLIM3, ACTR8, ADAMTS20, ADAMTS6, ADAMTSL4, AMELY, APC, ARHGAP35, ART1, ASAP1-IT1, ATAD5, ATF7, ATG10, ATG2B, B3GALT5, BAG3, BAGE, BRS3, C11orf24, C5AR2, CALU, CBL, CCDC102B, CCDC186,
CCDC82, CCDC85B, CCNB1, CDC14A, CDC5L, CDK4, CDON, CEACAM3, CEP104, CEP250, CGGBP1, CHM, CHRNB3, CIITA, COLEC10, COPB2, CRHR2, CRYGC, CSAD, CSPG4, CSTF1, CTDSPL, DAG1, DAPP1, DBT,
DDIT4, DDR1, DDR1-DT, DDX17, DIAPH2-AS1, DIDO1, DNAH3, DOCK5, DUSP4, DYM, EBLN2, ECH1, EDEM3, ELL2, EPB41, EPB41L2, EPB41L5, EPCAM, ERAP1, ERBB3, ERCC4, ETFB, EWSR1, F2RL2, FAM106A,
FAM120C, FAM20B, FAM66D, FBXO38, FIS1, FLJ11292, FLJ21369, FNTB, FOSL1, FOXN2, FPR2, GABRR2, GALE, GGA3, GJB3, GON4L, GP1BA, GP5, GP6, GP9, GRIA3, GRIN2A, GTF2A1, HEATR1, HECW1,
HEMK1, HIVEP3, HLA-DOA, HLA-DPA1, HLA-DRA, HLA-DRB6, HMG20B, HMGXB3, HNRNPA3P1, HNRNPUL2, HP1BP3, HR44, HTR1A, HTR4, IER3, IFNA21, IGHG1, IGHV5-78, INE1, IPO8, ITGA1, ITGB1, JADE2, JMJD6, KCNH1,
KCTD20, KIF13A, KIRREL1, KLHL20, KLHL25, KLHL9, KLRA1P, KRT12, KRT76, KRTAP5-8, LAMA4, LINC00115, LINC00474, LOC100128640, LOC100272228, LOC647070, LOC730227, LRRC41, LRRC75B, MAP4K5, MCHR1, MLEC, MLLT10, MMP16, MON2,
MPZ, MRPL19, MTAP, MTRF1L, NCOA3, NCR1, NDUFA2, NF1, NOTCH1, NPAP1, NR6A1, NSD1, NT5M, NTNG1, NUDT7, NYX, OGG1, OR1F1, OR2C1, OR52A1, OR7C1, OSGIN2, P2RY4, PAX3, PCDHGA8,
PCYT1B, PDE11A, PDE1C, PDPR, PI15, PKD1L1-AS1, POGZ, POLR2J4, POU6F1, PPP4R2, PPWD1, PRKAA1, PRKAB2, PRKAR2A, PRKCE, PRKG1, PRR34, PRSS23, PSIP1, PTPN11, PTPN12, PTPRJ, QPCTL, RABEP1, RASA3,
RASSF8, RBM26, RCAN3, RIC3, RNF24, RNGTT, RPA4, RPL32, RPL35A, RPL39, RPL4, RPS13, RPS17, RPS21, RPS23, RPS25, RPS27, RPS2P45, RPS3, RPS4X, RPSA, RUNX2, RXRG, S100A6, SBSPON,
SCAND2P, SCIN, SCN7A, SCUBE3, SEC24D, SEMA6D, SFSWAP, SH2D3C, SH3BP2, SH3PXD2A, SIGLEC5, SIKE1, SLC24A2, SLC25A16, SLC30A5, SLC39A9, SLC4A7, SLC6A6, SLC9A8, SMC1A, SMIM14, SMO, SND1-IT1, SNX13, SOX2,
SOX5, SP1, SP4, SSX3, SSX7, STK4, SUMO4, SUZ12P1, TAF9B, TAOK1, TAS2R3, TAS2R8, TBX5, TCP10L3, TGFBR1, THRB, TIMELESS, TIMM8A, TMOD2, TMSB10, TREML2, TRIM23, TTF2, TTLL4, TUB,
U2AF2, UBQLN4, UNC45A, USP27X, USP34, UTRN, VPS13A, WRNIP1, XCR1, XRCC2, YME1L1, YWHAH-AS1, ZC3H11A, ZC3H7B, ZKSCAN4, ZKSCAN8, ZNF208, ZNF221, ZNF257, ZNF385D, ZNF471, ZNF480, ZNF493, ZNF589, ZZEF1

Gene set: EPHA2 knockdown 96h A375
